Dorzolamide (hydrochloride)_A549
Homo sapiens, Harmonizome dataset Tahoe Therapeutics Tahoe 100M Perturbation Atlas

Dorzolamide (hydrochloride) perturbation in A549 cell line (Tahoe Therapeutics)

Set type: drug perturbation
Association: gene-drug perturbation associations by differential expression of gene following drug perturbation
Measurement: gene expression by RNA-seq

Increased expression (100):
- SERPINE1 (serpin family E member 1)
- PABPC1 (poly(A) binding protein cytoplasmic 1)
- RPL4 (ribosomal protein L4)
- HSP90AB1 (heat shock protein 90 alpha family class B member 1)
- SPTBN1 (spectrin beta, non-erythrocytic 1)
- EIF1 (eukaryotic translation initiation factor 1)
- GAPDH (glyceraldehyde-3-phosphate dehydrogenase)
- ERO1A (endoplasmic reticulum oxidoreductase 1 alpha)
- TOP2A (DNA topoisomerase II alpha)
- AKAP12 (A-kinase anchoring protein 12)
- NPM1 (nucleophosmin 1)
- VIM (vimentin)
- UBC (ubiquitin C)
- NAMPT (nicotinamide phosphoribosyltransferase)
- EEF2 (eukaryotic translation elongation factor 2)
- DGKD (diacylglycerol kinase delta)
- USP3 (ubiquitin specific peptidase 3)
- TNIP1 (TNFAIP3 interacting protein 1)
- FGD6 (FYVE, RhoGEF and PH domain containing 6)
- HSPD1 (heat shock protein family D (Hsp60) member 1)
- KDM3A (lysine demethylase 3A)
- VEZT (vezatin, adherens junctions transmembrane protein)
- BHLHE40 (basic helix-loop-helix family member e40)
- TXNRD1 (thioredoxin reductase 1)
- OGA (O-GlcNAcase)
- PGK1 (phosphoglycerate kinase 1)
- TKT (transketolase)
- ENO1 (enolase 1)
- NAP1L1 (nucleosome assembly protein 1 like 1)
- PTPRJ (protein tyrosine phosphatase receptor type J)
- ACTG1 (actin gamma 1)
- NUP58 (nucleoporin 58)
- FBL (fibrillarin rRNA 2'-O-methyltransferase)
- WDR45B (WD repeat domain 45B)
- HIF1A (hypoxia inducible factor 1 subunit alpha)
- HELZ (helicase with zinc finger)
- KLF7 (KLF transcription factor 7)
- RBPJ (recombination signal binding protein for immunoglobulin kappa J region)
- ANLN (anillin, actin binding protein)
- SPAG9 (sperm associated antigen 9)
- ARL5B (ARF like GTPase 5B)
- CA12 (carbonic anhydrase 12)
- MATR3 (matrin 3)
- MINDY2 (MINDY lysine 48 deubiquitinase 2)
- RTN4 (reticulon 4)
- STAT1 (signal transducer and activator of transcription 1)
- TOP2B (DNA topoisomerase II beta)
- EIF4H (eukaryotic translation initiation factor 4H)
- GOLGA4 (golgin A4)
- YWHAE (tyrosine 3-monooxygenase/tryptophan 5-monooxygenase activation protein epsilon)
- TFG (trafficking from ER to golgi regulator)
- MIS18BP1 (MIS18 binding protein 1)
- KMT2E (lysine methyltransferase 2E (inactive))
- TMSB4X (thymosin beta 4 X-linked)
- TPT1 (tumor protein, translationally-controlled 1)
- YWHAG (tyrosine 3-monooxygenase/tryptophan 5-monooxygenase activation protein gamma)
- UBA2 (ubiquitin like modifier activating enzyme 2)
- KTN1 (kinectin 1)
- EREG (epiregulin)
- KPNB1 (karyopherin subunit beta 1)
- KRT18 (keratin 18)
- PTGES3 (prostaglandin E synthase 3)
- RPLP0 (ribosomal protein lateral stalk subunit P0)
- HNRNPA1 (heterogeneous nuclear ribonucleoprotein A1)
- EEF1A1 (eukaryotic translation elongation factor 1 alpha 1)
- CDC27 (cell division cycle 27)
- MARCHF6 (membrane associated ring-CH-type finger 6)
- LDHA (lactate dehydrogenase A)
- RAD21 (RAD21 cohesin complex component)
- FAM107B (family with sequence similarity 107 member B)
- ARHGAP26 (Rho GTPase activating protein 26)
- MAP3K2 (mitogen-activated protein kinase kinase kinase 2)
- TRPM7 (transient receptor potential cation channel subfamily M member 7)
- INSIG2 (insulin induced gene 2)
- RPS2 (ribosomal protein S2)
- KIF5B (kinesin family member 5B)
- SET (SET nuclear proto-oncogene)
- MKI67 (marker of proliferation Ki-67)
- NGLY1 (N-glycanase 1)
- MYH9 (myosin heavy chain 9)
- RBM39 (RNA binding motif protein 39)
- UBR5 (ubiquitin protein ligase E3 component n-recognin 5)
- BZW1 (basic leucine zipper and W2 domains 1)
- KCTD9 (potassium channel tetramerization domain containing 9)
- TNPO1 (transportin 1)
- USP9X (ubiquitin specific peptidase 9 X-linked)
- YBX1 (Y-box binding protein 1)
- DENND4C (DENN domain containing 4C)
- ATP1B1 (ATPase Na+/K+ transporting subunit beta 1)
- RB1CC1 (RB1 inducible coiled-coil 1)
- TRIO (trio Rho guanine nucleotide exchange factor)
- KHDRBS1 (KH RNA binding domain containing, signal transduction associated 1)
- ZNFX1 (zinc finger NFX1-type containing 1)
- S100A10 (S100 calcium binding protein A10)
- PRR11 (proline rich 11)
- NOP58 (NOP58 ribonucleoprotein)
- TPR (translocated promoter region, nuclear basket protein)
- SF3B2 (splicing factor 3b subunit 2)
- CDCA2 (cell division cycle associated 2)
- SKIC3 (SKI3 subunit of superkiller complex)

Decreased expression (100):
PDE4D, EFNA5, PDE10A, EGFR, THSD4, TMSB10, PITPNC1, KYNU, IGFBP3, ZSWIM6, MAML3, VCL, DOCK5, AUTS2, NDRG1, ALCAM, ZBTB20, CD55, PDLIM5, HMGA2, PAPPA, GRB10, SLC35F3, IMMP2L, EXT1,
HERC4, EHBP1, PARD3, MCL1, LIMCH1, PHLDB2, PRKCA, MYO1E, ERN1, SAMD4A, FNDC3B, ASPH, KCNMA1, SHANK2, PTPRM, LPP, INTS6, RNF213, RAD51B, FBXO11, TNS3, UACA, ZCCHC7, SRGAP1, CSGALNACT1,
MKLN1, DCBLD2, CTBP2, ST6GAL2, GBE1, HIVEP2, ARIH1, TFPI, DUSP16, IGF1R, IGFBP4, EPAS1, GOLGB1, ANXA2, EGR1, KIRREL3, CRIM1, RPS19, NPAS2, NHS, KANK1, VMP1, ETNK1, OSMR, LMO7,
SIPA1L3, AADAC, CDKL5, TEAD1, BICC1, TBC1D8, NRG1, UBASH3B, TPM1, LAMA5, AGAP1, FRMD6, ZC3H12C, FLNB, DSCAM, PALLD, RPL37A, AKAP13, ERBIN, CDK13, RCOR1, ZNF638, NABP1, SLCO1B3-SLCO1B7, MED13L
